# PAGE4

Organism: Homo sapiens
Source: Harmonizome dataset CM4AI KOLF21J CRISPRi Gene Perturbation Atlas
Set type: gene perturbation
Association: gene-gene perturbation associations by differential expression of gene A following perturbation of gene B
Measurement: gene expression by RNA-seq

P antigen family, member 4 (prostate associated). This gene is a member of the GAGE family. The GAGE genes are expressed in a variety of tumors and in some fetal and reproductive tissues. This gene is strongly expressed in prostate and prostate cancer. It is also expressed in other male and female reproductive tissues including testis, fallopian tube, uterus, and placenta, as well as in testicular cancer and uterine cancer. The protein encoded by this gene shares sequence similarity with other GAGE/PAGE proteins, and also belongs to a family of CT (cancer-testis) antigens. The protein may play a role in benign and malignant prostate diseases. A related pseudogene is located on chromosome 7. [provided by RefSeq, Aug 2013] (NCBI Entrez Gene Database, 9506)

Increased expression (259):
XPNPEP2, UPB1, RASSF10, OR10A2, DUSP10, SKOR1, PAX2, PAX3, OLIG1, CEP295NL, TUBB1, FCRL5, HORMAD2, PCDHB8, PCDHB4, FOLR1, ENPP6, MS4A4A, SCG2, GPR55, OR52A5, CELF3, NANOS3, MUC6, MGAM2,
OR1A1, LYZL6, TRIM74, GRIN2C, MYO1A, REM2, HMX1, ETV2, AIPL1, CHRNB4, SPACA5, GPAT2, RNASE6, C16orf54, TAS2R10, WNT8A, TMEM121, RFPL3, ADGB, BIRC3, CXCL2, GUCY2D, PARP12, SLC28A3, KHDC3L,
UMODL1, CCDC38, SHE, NPC1L1, GJA9, SPATA31G1, BGN, C3AR1, RAG1, AVPR1A, ST6GALNAC1, ST6GALNAC2, AANAT, ACER1, SIM1, KRT86, SRGN, MT4, CES4A, GUCY1A1, ETDC, THSD8, FAM240A, LOC122526780, SMIM45,
CFAP276, CFAP107, C1QTNF12, BNIP5, PLPP4, RTL9, APOBEC3H, LMNTD1, CLIP4, DSG1, CXCL13, C1orf87, DMP1, OASL, TMEM229A, LIPJ, FAM153A, NRN1, NCBP2L, NHLRC4, PGC, CDKN2C, ASB9, WNT16, DOK2,
RTL1, MLANA, SDR16C5, LTB, PRG4, FRK, FAM131C, SAMD15, PIGZ, MS4A12, FCN1, IGFBP1, CNTF, RAB40A, CERS3, CSTA, TESPA1, SPANXC, BTNL8, CXCR5, PTGIR, EREG, CCL27, ONECUT3, GNG8,
PLA2G4D, PLA2G4E, NBPF8, KRT15, ESAM, APOD, PCDHGB5, RPA4, LRRIQ3, BPIFB4, ZGLP1, SCNN1B, GDPD4, AGAP2, GSTA1, CLEC1A, RBBP8NL, LGALS14, TYR, SERPINB4, CWH43, TEX12, SPINK9, HUS1B, PSKH2,
COX6A2, RANBP3L, RSPH10B, CCL17, CYP26B1, PATE4, ANKRD20A1, CXorf58, ZMYND15, MSLN, ADIRF, PLGLB1, PIK3C2G, TMPRSS15, FUT6, TMEM156, PXT1, TAS2R43, CHRM1, PTPN7, OR14A16, TMEM86A, ATP6V0D2, IL17B, A1CF,
CBR3, C9orf57, KCNK16, ALOX15B, HSPB9, PSTPIP1, SLFN12L, SERPINF2, RABIF, APP-DT, TULP2, H2BC4, SLC8A3, PHF14, FAM20C, BCAP31, CFAP47, ENTPD7, WNK3, SURF4, NDUFAF4, DDX49, CENPE, KCNH7, NFIL3,
SLC1A5, TRPV2, FREM3, ANKRD9, GNPDA2, AXL, DCAF16, IQGAP1, SLC37A2, NPAT, MIMS2, POMC, SYNGAP1, TMEM256, SYNGR3, MIGA1, SLC35F1, PIWIL2, NPSR1, ABHD1, TMSB15C, LYPD5, APOBEC3G, GJA4, DKK2,
HCK, NOX3, CRLF2, ZNF561, SEL1L3, SLC2A7, RYBP, RHBDD2, CUEDC1, TFR2, ACSS2, NUDT7, LINGO2, NUP85, TENT2, RRAGB, HS3ST4, BBS7, LDLRAD3, MKNK1, ZFP90, CACNG7, MAN2A1, SPOUT1, PLIN5,
PSMC3, DPH6, PARP16, SLC24A2, CTSV, EXOC3L2, MRPS18A, PPP1R42, NLGN4X

Decreased expression (127):
- NLRP2 (NLR family pyrin domain containing 2)
- PTGDR (prostaglandin D2 receptor)
- ACSM1 (acyl-CoA synthetase medium chain family member 1)
- TAL2 (TAL bHLH transcription factor 2)
- CD300A (CD300a molecule)
- MAGEB17 (MAGE family member B17)
- PCDHB6 (protocadherin beta 6)
- GFRA3 (GDNF family receptor alpha 3)
- CIMAP2 (ciliary microtubule associated protein 2)
- OAS3 (2'-5'-oligoadenylate synthetase 3)
- NPIPA7 (nuclear pore complex interacting protein family member A7)
- PSORS1C1 (psoriasis susceptibility 1 candidate 1)
- ACOT12 (acyl-CoA thioesterase 12)
- NLRP6 (NLR family pyrin domain containing 6)
- CHRDL2 (chordin like 2)
- ANPEP (alanyl aminopeptidase, membrane)
- CYP27B1 (cytochrome P450 family 27 subfamily B member 1)
- DNAJB7 (DnaJ heat shock protein family (Hsp40) member B7)
- TOMM6 (translocase of outer mitochondrial membrane 6)
- ASAH2 (N-acylsphingosine amidohydrolase 2)
- ST8SIA4 (ST8 alpha-N-acetyl-neuraminide alpha-2,8-sialyltransferase 4)
- GH2 (growth hormone 2)
- PCED1A (PC-esterase domain containing 1A)
- F10 (coagulation factor X)
- CCDC17 (coiled-coil domain containing 17)
- CHRNA7 (cholinergic receptor nicotinic alpha 7 subunit)
- TAPBPL (TAP binding protein like)
- CSGALNACT1 (chondroitin sulfate N-acetylgalactosaminyltransferase 1)
- AKR7A3 (aldo-keto reductase family 7 member A3)
- ADGRG3 (adhesion G protein-coupled receptor G3)
- CCNA1 (cyclin A1)
- CAPN9 (calpain 9)
- H4C1 (H4 clustered histone 1)
- XKR7 (XK related 7)
- TACSTD2 (tumor associated calcium signal transducer 2)
- LRIT3 (leucine rich repeat, Ig-like and transmembrane domains 3)
- STAR (steroidogenic acute regulatory protein)
- S100A14 (S100 calcium binding protein A14)
- BMP8A (bone morphogenetic protein 8a)
- JSRP1 (junctional sarcoplasmic reticulum protein 1)
- NUTM1 (NUT midline carcinoma family member 1)
- USHBP1 (USH1 protein network component harmonin binding protein 1)
- TNNT1 (troponin T1, slow skeletal type)
- ZNF773 (zinc finger protein 773)
- PPM1M (protein phosphatase, Mg2+/Mn2+ dependent 1M)
- HDAC7 (histone deacetylase 7)
- SNW1 (SNW domain containing 1)
- C8orf58 (chromosome 8 open reading frame 58)
- NPAS2 (neuronal PAS domain protein 2)
- FAM13C (family with sequence similarity 13 member C)
- LLGL1 (LLGL scribble cell polarity complex component 1)
- MAGOHB (mago homolog B, exon junction complex subunit)
- FBRS (fibrosin)
- EEF2 (eukaryotic translation elongation factor 2)
- CAT (catalase)
- MRPL49 (mitochondrial ribosomal protein L49)
- TMEM201 (transmembrane protein 201)
- ICAM3 (intercellular adhesion molecule 3)
- ZIM3 (zinc finger imprinted 3)
- FBXW4 (F-box and WD repeat domain containing 4)
- PNMT (phenylethanolamine N-methyltransferase)
- ITPRIPL1 (ITPRIP like 1)
- RHCE (Rh blood group CcEe antigens)
- SMCO2 (single-pass membrane protein with coiled-coil domains 2)
- RGPD6 (RANBP2 like and GRIP domain containing 6)
- HEATR6 (HEAT repeat containing 6)
- E2F1 (E2F transcription factor 1)
- TMEM205 (transmembrane protein 205)
- DHFR2 (dihydrofolate reductase 2)
- ELAVL2 (ELAV like RNA binding protein 2)
- PNMA3 (PNMA family member 3)
- CCDC68 (coiled-coil domain containing 68)
- ZNF723 (zinc finger protein 723)
- LIPT2-AS1 (LIPT2 antisense RNA 1)
- ZNF879 (zinc finger protein 879)
- ENTPD2 (ectonucleoside triphosphate diphosphohydrolase 2)
- INCENP (inner centromere protein)
- PUF60 (poly(U) binding splicing factor 60)
- RAD23A (RAD23 nucleotide excision repair protein A)
- GTF3C2 (general transcription factor IIIC subunit 2)
- ARHGAP19 (Rho GTPase activating protein 19)
- TMEM177 (transmembrane protein 177)
- GUSB (glucuronidase beta)
- THUMPD3 (THUMP domain 3 tRNA guanosine methyltransferase)
- SHANK2 (SH3 and multiple ankyrin repeat domains 2)
- NRG4 (neuregulin 4)
- PDE6G (phosphodiesterase 6G)
- A2M (alpha-2-macroglobulin)
- PTMA (prothymosin alpha)
- MARCHF7 (membrane associated ring-CH-type finger 7)
- RPA3 (replication protein A3)
- COPB2 (coat protein complex I subunit beta 2)
- ZNF324 (zinc finger protein 324)
- CCT3 (chaperonin containing TCP1 subunit 3)
- ACCS (1-aminocyclopropane-1-carboxylate synthase homolog (inactive))
- PSMA3 (proteasome 20S subunit alpha 3)
- SMARCE1 (SWI/SNF related BAF chromatin remodeling complex subunit E1)
- DNAJC4 (DnaJ heat shock protein family (Hsp40) member C4)
- RNF168 (ring finger protein 168)
- EMILIN3 (elastin microfibril interfacer 3)
- CAD (carbamoyl-phosphate synthetase 2, aspartate transcarbamylase, and dihydroorotase)
- IRS4 (insulin receptor substrate 4)
- MYOZ1 (myozenin 1)
- DAGLB (diacylglycerol lipase beta)
- BEX1 (brain expressed X-linked 1)
- ATP2C1 (ATPase secretory pathway Ca2+ transporting 1)
- ENTPD6 (ectonucleoside triphosphate diphosphohydrolase 6)
- RBM18 (RNA binding motif protein 18)
- ATG16L1 (autophagy related 16 like 1)
- ZNF853 (zinc finger protein 853)
- ZNF568 (zinc finger protein 568)
- UEVLD (UEV and lactate/malate dehyrogenase domains)
- ZNF616 (zinc finger protein 616)
- ATP5MC2 (ATP synthase membrane subunit c locus 2)
- TIA1 (TIA1 cytotoxic granule associated RNA binding protein)
- STIMATE (STIM activating enhancer)
- DDHD2 (DDHD domain containing 2)
- BDH2 (3-hydroxybutyrate dehydrogenase 2)
- CEP57 (centrosomal protein 57)
- L1TD1 (LINE1 type transposase domain containing 1)
- SAMD14 (sterile alpha motif domain containing 14)
- MEX3B (mex-3 RNA binding family member B)
- DNAH5 (dynein axonemal heavy chain 5)
- BTN2A1 (butyrophilin subfamily 2 member A1)
- NDUFA3 (NADH:ubiquinone oxidoreductase subunit A3)
- NTNG2 (netrin G2)
- ZNF678 (zinc finger protein 678)
